# YY2 KD HUMAN GSE14964 CREEDSID GENE 517 DOWN

Organism: Homo sapiens
Source: ChEA3 benchmark signatures
Content: genes that go down after a single transcription factor is knocked out, knocked down or overexpressed (GEO study)

Genes (410):
AARS1, ABCF1, ADAM10, ADAR, ADNP, ADSL, AHCYL1, AHRR, ALPG, ALPP, AMD1, AMOTL2, ANP32A, ANP32B, AP2M1, APEX1, ARMCX6, ARPC5, ASNS, ASS1, ATAD1, ATF1, ATF4, ATIC, ATP5F1B,
ATP6V0D1, ATRAID, AVPI1, BLCAP, BRD9, BSG, BTF3, BZW1, C1QBP, CASP9, CBX4, CCN5, CCNB1IP1, CCNDBP1, CD46, CD81, CD83, CDCA5, CDCA7L, CDK1, CDK4, CDK5RAP3, CDKN1B, CDKN2AIP, CEBPB,
CHMP1B, CITED4, CKS1B, CLIC4, CLPTM1L, COPS2, COPZ1, CPS1, CREG1, CRTC3, CS, CSDE1, CSNK2B, CSRP1, CTDSP2, CTPS1, CTSA, CXCR4, CYC1, DAZAP1, DAZAP2, DDX21, DDX39B, DDX5, DEGS1,
DEK, DHCR24, DHTKD1, DHX15, DHX33, DKC1, DUSP12, DUT, DYNLT3, ECI1, EEF1A2, EEF1D, EEF2, EID1, EIF1, EIF2D, EIF2S2, EIF2S3, EIF3CL, EIF3D, EIF3F, EIF3G, EIF3L, EIF4A1, EIF4A3,
EIF4B, EIF6, EPB41L4A-AS1, EPRS1, ERP29, FAM107B, FAM156B, FAU, FBL, FBXO30, FHL2, FOXF2, FOXQ1, GABARAPL1, GANAB, GARS1, GAS5, GDA, GDI2, GHITM, GNB1, GNE, GNL3, GNPDA1, GOLGA8A,
GOLGA8B, GOLPH3, GORASP2, GPRC5A, GRN, GTF2IP1, H1-0, H3-3B, HDHD5, HERPUD1, HIF1A, HLA-A, HLA-B, HLA-C, HLA-G, HLTF, HMGN2, HMGN3, HNRNPA0, HNRNPA1, HNRNPAB, HNRNPL, HSP90AB1, HSP90B1, IARS1,
ID1, ID3, IER2, ILF2, IMPA2, IMPDH2, INPPL1, IPO5, IPO7, IQGAP1, JOSD1, JTB, JUP, KANSL2, KHDC4, KLHDC2, LAMP1, LAPTM4B, LARP1, LETMD1, LGALS3BP, LINC00473, LONP1, LTA4H, MAGEF1,
MARCHF6, MARS1, MAT2A, MBNL3, MCM2, MCM3, MCM5, MCM6, MCM7, MED10, MEST, MORF4, MORF4L1, MRFAP1, MRPL3, MRPL36, MRPL49, MRPS21, MRPS24, MRPS35, MTHFD1, MTHFD2, MXI1, MYC, NACA4P,
NARS1, NAT10, NBPF11, NBPF14, NBPF15, NBPF9, NCOA4, NDEL1, NEAT1, NGRN, NIBAN1, NIPSNAP2, NOLC1, NOP53, NORAD, NPIPB5, NQO1, NR3C1, NUCLEOLIN, NUFIP2, ODC1, OGT, OIP5-AS1, OXA1L, PABPC4,
PAIP1, PANK3, PARP1, PCBP1, PCNA, PCSK9, PDE2A, PDE3A, PDIA6, PDLIM1, PEDS1-UBE2V1, PFKM, PHB2, PHGDH, PIGS, PITPNB, PKD1P1, POLE3, PPP1CC, PPP1R15B, PPT1, PRC1, PRIM1, PRKAG1, PRNP,
PRPF19, PRPF8, PRPS1, PRSS23, PSAP, PSAT1, PSMG2, PTBP1, PTGES, PTPRJ, PUF60, PUM1, PXDN, QARS, RAB34, RACK1, RAD1, RAD21, RBM39, RBM4, RBMS1, RCC2, RCN1, RDH10, RHOA,
RNF167, RNF182, RNF44, RNPEP, RNPS1, RPA1, RPL10A, RPL12, RPL13, RPL13A, RPL13AP6, RPL15, RPL18, RPL18AP3, RPL22, RPL22L1, RPL26, RPL28, RPL29, RPL3, RPL34, RPL4, RPL5, RPL7L1, RPL8,
RPL9, RPLP0, RPN2, RPS11, RPS12, RPS14P3, RPS25, RPS26, RPS3A, RPS5, RPS9, RRM1, RRM2, RSL24D1, RTL6, RTL8C, RTN3, SCIN, SEC11A, SEC16A, SELENOS, SERBP1, SET, SETP4, SF3B5,
SHLD2, SHMT2, SIK1, SINHCAF, SLC12A3, SLC16A1, SLC16A6, SLC25A3, SLC25A5, SLC25A6, SLC27A2, SLC38A1, SLC38A2, SLC39A10, SLC3A2, SLPI, SMC4, SNHG1, SNHG16, SNHG19, SNHG29, SNHG6, SNHG7, SNHG8, SNRPA,
SNRPB, SNRPD1, SPCS1, SPCS2P4, SPIN1, SRSF6, SSR2, STARD7, STEAP4, STOM, SUPT16H, SYBU, TAF7, TCEA1, TCEAL4, TEAD1, TENT4A, TFAP2A, TFRC, TGFBR3, TIMCC, TIMMDC1, TIMP3, TIPARP, TMBIM6,
TMEM123, TMEM203, TMEM9, TMX2, TOMM20, TPX2, TRAM1, TRIB3, TRIM44, TSG101, TUG1, TXNIP, TXNRD1, UBA2, UBP1, UHRF2, UNG, UQCRFS1, USP14, UXT, VDAC2, VKORC1, WARS1, WDR82, WFDC1,
XPOT, YAP1, YARS1, YTHDF1, YY1, ZC3H11A, ZFAND5, ZFAS1, ZMPSTE24, ZRANB2
